Organism: Homo sapiens
Source: Harmonizome dataset Tahoe Therapeutics Tahoe 100M Perturbation Atlas
Set type: drug perturbation
Association: gene-drug perturbation associations by differential expression of gene following drug perturbation
Measurement: gene expression by RNA-seq

Increased expression (100):
- SERPINE1 (serpin family E member 1)
- C3 (complement C3)
- SAMD4A (sterile alpha motif domain containing 4A)
- HIVEP2 (HIVEP zinc finger 2)
- LRMDA (leucine rich melanocyte differentiation associated)
- GBE1 (1,4-alpha-glucan branching enzyme 1)
- SERPINA1 (serpin family A member 1)
- TNS1 (tensin 1)
- RALGAPA2 (Ral GTPase activating protein catalytic subunit alpha 2)
- IGF2 (insulin like growth factor 2)
- FNDC3B (fibronectin type III domain containing 3B)
- PLEC (plectin)
- EEF1A1 (eukaryotic translation elongation factor 1 alpha 1)
- MAP4K4 (mitogen-activated protein kinase kinase kinase kinase 4)
- ITGA2 (integrin subunit alpha 2)
- LRRTM4 (leucine rich repeat transmembrane neuronal 4)
- SMAD3 (SMAD family member 3)
- ZMIZ1 (zinc finger MIZ-type containing 1)
- ATXN1 (ataxin 1)
- VEGFA (vascular endothelial growth factor A)
- MYH9 (myosin heavy chain 9)
- TNS3 (tensin 3)
- SRRM2 (serine/arginine repetitive matrix 2)
- EXT1 (exostosin glycosyltransferase 1)
- VMP1 (vacuole membrane protein 1)
- SPTBN1 (spectrin beta, non-erythrocytic 1)
- GPAM (glycerol-3-phosphate acyltransferase, mitochondrial)
- KRT8 (keratin 8)
- SVIL (supervillin)
- PTK2 (protein tyrosine kinase 2)
- FAT1 (FAT atypical cadherin 1)
- APLP2 (amyloid beta precursor like protein 2)
- AGAP1 (ArfGAP with GTPase domain, ankyrin repeat and PH domain 1)
- HNRNPA1 (heterogeneous nuclear ribonucleoprotein A1)
- PPARD (peroxisome proliferator activated receptor delta)
- UBR4 (ubiquitin protein ligase E3 component n-recognin 4)
- HNRNPA2B1 (heterogeneous nuclear ribonucleoprotein A2/B1)
- ABTB2 (ankyrin repeat and BTB domain containing 2)
- CAMTA1 (calmodulin binding transcription activator 1)
- RPL3 (ribosomal protein L3)
- SERPINA3 (serpin family A member 3)
- MSI2 (musashi RNA binding protein 2)
- EIF4B (eukaryotic translation initiation factor 4B)
- SH3PXD2A (SH3 and PX domains 2A)
- HNRNPM (heterogeneous nuclear ribonucleoprotein M)
- JAG1 (jagged canonical Notch ligand 1)
- RBM19 (RNA binding motif protein 19)
- MKLN1 (muskelin 1)
- COL7A1 (collagen type VII alpha 1 chain)
- HSPA8 (heat shock protein family A (Hsp70) member 8)
- RUNX1 (RUNX family transcription factor 1)
- PHF3 (PHD finger protein 3)
- SPSB1 (splA/ryanodine receptor domain and SOCS box containing 1)
- SKI (SKI proto-oncogene)
- SEPTIN9 (septin 9)
- SHB (SH2 domain containing adaptor protein B)
- EPAS1 (endothelial PAS domain protein 1)
- DOCK4 (dedicator of cytokinesis 4)
- FNIP1 (folliculin interacting protein 1)
- FOXO3 (forkhead box O3)
- MTSS1 (MTSS I-BAR domain containing 1)
- IGFBP1 (insulin like growth factor binding protein 1)
- TRIO (trio Rho guanine nucleotide exchange factor)
- RBM33 (RNA binding motif protein 33)
- EEF2 (eukaryotic translation elongation factor 2)
- ABTB3 (ankyrin repeat and BTB domain containing 3)
- IQSEC1 (IQ motif and Sec7 domain ArfGEF 1)
- ADARB1 (adenosine deaminase RNA specific B1)
- TOP1 (DNA topoisomerase I)
- ACSL5 (acyl-CoA synthetase long chain family member 5)
- PPP1R15A (protein phosphatase 1 regulatory subunit 15A)
- PRRC2A (proline rich coiled-coil 2A)
- NCOR2 (nuclear receptor corepressor 2)
- PTPN12 (protein tyrosine phosphatase non-receptor type 12)
- MED13L (mediator complex subunit 13L)
- NKD1 (NKD inhibitor of Wnt signaling pathway 1)
- MDM2 (MDM2 proto-oncogene)
- ZNF638 (zinc finger protein 638)
- BNIP3 (BCL2 interacting protein 3)
- EIF4G3 (eukaryotic translation initiation factor 4 gamma 3)
- DIP2B (DIP2 acetate--CoA ligase B (putative))
- HSPA9 (heat shock protein family A (Hsp70) member 9)
- CSGALNACT2 (chondroitin sulfate N-acetylgalactosaminyltransferase 2)
- DNAH17 (dynein axonemal heavy chain 17)
- FLNA (filamin A)
- NACA (nascent polypeptide associated complex subunit alpha)
- TLE4 (TLE family member 4, transcriptional corepressor)
- MCL1 (MCL1 apoptosis regulator, BCL2 family member)
- HDAC4 (histone deacetylase 4)
- DHRS2 (dehydrogenase/reductase 2)
- CEMIP2 (cell migration inducing hyaluronidase 2)
- ABAT (4-aminobutyrate aminotransferase)
- PRKCA (protein kinase C alpha)
- CNOT1 (CCR4-NOT transcription complex subunit 1)
- DTNA (dystrobrevin alpha)
- PRELID2 (PRELI domain containing 2)
- ANKH (ANKH inorganic pyrophosphate transport regulator)
- PLXDC2 (plexin domain containing 2)
- CRLS1 (cardiolipin synthase 1)
- WAC (WW domain containing adaptor with coiled-coil)

Decreased expression (100):
GPC3, APOB, MT2A, TM4SF1, TMEM123, EHBP1, ACSL4, DLC1, EML4, TRIM26, FTL, APOA2, FBF1, HSPA5, HSP90B1, CP, ATP1B1, TPT1, AHSG, VCL, APOE, RBM39, ENO1, GAPDH, FRMD5,
STAU1, PLA2G2A, ZBTB20, TFPI, RPS24, AKAP12, ZMYND8, A2M, ARL6IP1, ROCK2, SCN9A, NPR2, SLC38A2, CAMK2N1, GCC2, GNAS, SLC38A1, ITPR2, UBE2D2, ARHGAP18, RPS27A, PDIA3, LYZ, ITIH2, VPS54,
SDC4, DST, MAML2, FN1, CALR, IER3, CPE, CALD1, MYL12A, RPLP1, PEG10, EPCAM, MATN3, GNB1, RRBP1, PTMA, ARHGAP5, ITCH, SCN1A, APOA1, PNRC1, GDF15, KPNB1, PDGFB, TIMP1,
PERP, ITGAV, AMBP, TAX1BP1, CALM2, DCBLD2, CST3, SEPTIN7, RPL34, LMAN1, APOH, PLIN2, C5, LDHA, RPL31, WDR45B, SELENOP, GLG1, RPS6KA3, PTPRM, ADGRG6, PATJ, RPL12, RPS29, EIF5B

Gene list: Berbamine_HepG2/C3A
Berbamine perturbation in HepG2/C3A cell line (Tahoe Therapeutics)
